Organism: Homo sapiens
Source: Enrichr library RummaGEO DrugPerturbations 2025
Set type: genes differentially expressed after treatment with a drug or compound
Resource: https://rummageo.com/

Up-regulated or higher (1279):
MAD1L1, SUSD4, ZFY, OAT, ADGRD1, NIPSNAP2, PHLDA3, RASL10B, MAB21L4, MKRN1, VGLL1, HPN, RPS6KA6, LGI2, SPPL3, TEX9, FBXL18, COL28A1, GPR161, ABR, SCARB2, ALCAM, CASTOR2, SERINC5, ZNRF1,
ARHGEF40, ARFGEF1, USP22, ALDH2, CCDC74A, TMEM106C, ERP29, HIP1, LTK, GHITM, METAP1, DHX40, MFHAS1, NR2E1, OSBPL5, CYP7B1, ADCY1, TBC1D9, WFS1, ZGLP1, DSPP, MLPH, ICAM4, TCEA3, ICE1,
ST6GALNAC2, ARMH4, TRIM35, RAB27B, SFRP4, SYNPO, APOBEC3H, SRMS, ARMC9, VWA7, TMEM253, PNMA8A, YBX2, VPS37A, ABTB1, STRADB, NNT, DPP4, RAPGEFL1, ADGRA2, KCNK17, LMTK2, FOXQ1, CEACAM4, MGST1,
AMT, BCAM, CCNJL, NDST1, RAI14, SARM1, AGA, HVCN1, PARM1, NDRG2, WDR17, CDS2, ZNF462, PDE7A, PGR, CTSD, PCM1, PHYH, ILDR1, TNS1, EIF4E1B, FAM149A, EXOC3, MYLK, LIPH,
HACD4, OLIG1, KIF13A, TPPP, PLAAT1, RAB7B, TAX1BP3, AMIGO2, TMEM150A, ERLEC1, TMEM121B, POU6F1, ARMC7, IVL, LTC4S, EPDR1, PLEKHA7, USP30, ADAP1, DDB2, ENPP3, METTL27, SLC2A10, FREM2, STN1,
DPYSL2, TSPAN13, METAP2, C1R, MAP6, CEACAM6, IMPA1, WDR11, NOMO3, CD200, SALL2, ARL9, SPDEF, ZDHHC21, WDR91, CTSH, PNMA3, CPLANE1, FBLN7, ZNF219, RETREG3, BTG2, ERBB2, ITGA7, ERN2,
DOCK3, CDC50B, CD82, MPP7, HIF1AN, RAB9B, KBTBD11, LMNTD2, AP5Z1, AHCYL2, ITM2C, VDR, FAR2, TMEM80, PTPRD, ZMAT3, ACSL5, NEIL2, OGFOD3, EBF4, EDA2R, EVPL, VEGFC, PRR36, ZNF711,
ITGAL, KLF12, DPP10, SIPA1L3, PODN, MAGI3, NEDD4L, RGL3, SCIMP, WBP1L, DTX3, FNIP2, WDTC1, DECR1, SMIM19, FBXO17, ATF7IP, AKT3, TRIM5, MAT1A, MGAT4B, CPA6, CPEB1, ACBD7, SERTAD4,
SEMA5A, FXYD3, KIAA0319L, MTCL3, AARD, DHDDS, GALM, PIP4K2C, CLSTN3, RARRES2, EML1, HS1BP3, ZNF717, DCTN6, HOXD1, SCGB3A2, IRF5, CHDH, C1orf116, TAPBPL, PCYT2, SFTPC, MEGF9, THSD7B, BMP4,
FBXW4, SORCS2, SLFN13, TWF1, RBPMS, ADAM28, ERGIC1, VPS41, KLHL13, TNIK, B3GNT8, ZSCAN5B, MSI2, PRKD3, CPT1A, TMEM184A, SGPP1, ELOVL7, GNAL, SUOX, BNIPL, ACADVL, CD24, NDRG4, ANO5,
NXN, LRCH4, GAL3ST4, RNF128, PAIP1, F13A1, MINDY4, MPPE1, CCDC102A, PPP3CA, VWA2, STOX2, MICU3, CEACAM1, LRRK2, CNNM4, CARD11, CPNE2, TRIM6-TRIM34, SLC52A1, HSPB1, TAF7, AMHR2, CHIA, CA13,
ATP6V1C1, SLC48A1, ZC3H6, ANKRD33B, MARCHF2, MUC21, PPFIBP2, FRMD6, NCALD, GJB1, PABPC4L, ONECUT2, CCDC121, PHC1, GLCCI1, GPD1L, MVB12B, CCDC25, ACADSB, ADGRF5, DAAM2, NAGK, IL37, CEBPA, PON2,
FAM184A, GTF2I, WDR70, MTUS1, SHF, TDRD10, NELL2, PTK7, SLC25A43, MAPK9, RTKN, SEMA4G, PCOLCE, CELSR1, GDF7, SPATA18, SLC35F5, SPTB, RBMS2, TM7SF3, ST3GAL5, HLA-B, GSTT2, GSPT2, STAC,
SORL1, ARHGDIB, TNNI3, ARHGAP42, ESAM, STK33, DUOXA2, GPR137C, COL8A1, NEBL, DNAJC22, ARF3, SMIM5, RAB3D, SYT17, HAAO, KPNA7, HNRNPC, SPATS2, ACOXL, UTRN, SLC16A5, MUC15, C2orf72, NECAP1,
CLN8, SLFNL1, ITGA9, TMEM263, ABLIM1, KHDRBS3, ABHD11, FGF9, MANSC1, PDLIM2, LDHB, CPQ, KIAA1217, TCF7L1, GALNT10, CERS4, CHRDL1, ICAM1, PLEKHB1, TTYH3, CH25H, DDX3Y, TMBIM6, SC5D, ARHGEF7,
COL1A1, GSDME, CELF2, PDE9A, CLDN23, IRF2BP2, MCOLN2, LGALSL, CYP2B6, FMOD, DENND2C, SELL, B3GNT7, ZSWIM5, TFCP2L1, SLC9A3, GOLGA7, NALF1, TRIM29, UBL3, SDC2, ARHGAP9, KLHL5, SETBP1, MLF2,
PDZD2, DUOX2, EPOR, ACVR1B, WASHC2A, HPSE, SPNS2, YIPF3, NCOR2, SVIL, GDE1, PLS3, CXCL16, PLEKHA5, DLL4, TMEM120A, SURF1, ANKRD65, TMPRSS2, RNF181, CCDC6, ASH2L, SOX6, IKBKB, UGT8,
PLD5, TLE2, KAT6B, CHGB, EMP2, FYN, CYP27A1, C9orf152, DSEL, SPMAP2, CHADL, PLCB4, BANK1, HSD17B6, FZD6, LMBR1L, DENND10, STARD10, MTMR9, MCF2L, FOXJ1, KCTD7, IMPA2, CLPTM1L, GRIN3B,
SCNN1G, EVC2, PFKM, KIAA0319, EPHA10, DNAJC12, KLHDC7A, NIPAL4, ATP6V1B2, PITPNM2, TMEM200B, BIN3, SYT16, HERC6, SYK, TRAK2, CACNB1, TSPAN12, TP53I3, DOK7, ZSWIM8, ABAT, ETV1, TUSC3, EXOC7,
NINJ1, DDAH1, ACE, SYT9, COPZ2, RICTOR, ZNF541, LZTS3, ATG14, QSOX1, SLC38A3, DOCK8, RHOU, ANKRD44, SPAG1, UNK, CA8, INPP4A, PODXL2, CELSR2, NAIP, KIFC3, SLC9D1, GPR160, RGCC,
ZDHHC16, MECOM, CHST6, PARD3B, SDHA, PPP1R14C, SLC38A10, CCDC149, RAB15, ADI1, SPEF2, WIPI2, OTULINL, ZFP57, IFT57, SLC6A3, SHANK2, PLLP, FASTK, SIM2, HYCC1, KIF21A, SLC25A23, SLCO4C1, IGFBPL1,
ARHGEF10L, CADPS2, AKAP12, GNA14, GALNT15, SFTPB, CAMK1D, CIART, NPRL3, MTMR4, ENC1, EFS, EVPLL, ABCC3, MACROH2A2, ERAP2, DOK4, SH3BGRL, ATP13A4, FAM246C, FOXK1, FAM3B, DUSP7, SEMA4A, AQP3,
PAH, LMBRD2, PCP4L1, PRKCQ, MMP14, PCDHB3, LGALS3, MYO10, ARRB1, DCDC2, MICAL2, TBKBP1, TNFRSF14, STAU2, HSPA4L, MFSD6, TOM1L1, SNX25, TDRP, ST6GAL1, FAXDC2, CD302, ANKH, PGAP4, TRIM22,
TNFSF15, AP2A2, SHE, ZNF493, SLC34A2, TPCN1, PMEPA1, RSPO3, IGSF3, FNDC4, DTNA, AKR1B10, PTPRN2, EIF2AK1, PPP2CB, CD63, MCCC1, EVC, ENTPD4, MAMLD1, ERV3-1, RIMKLB, GLS2, TP53I11, FAM174B,
DAZAP2, IDS, MTMR12, PALM3, ST8SIA4, OXCT1, COL17A1, CRYM, SERPINF2, SSPN, LDOC1, CREB3L2, BRF2, PCSK1N, FMNL3, CD70, APOBEC3F, ZBTB4, CCDC127, LIMA1, ACSS3, CPEB4, FBP1, ALPK3, ARNT2,
TTC6, MAGED4, GPX7, LARGE2, SMARCA1, SMAGP, REEP5, CADM4, CFLAR, ZNF727, FAM171B, RPS6KA2, DNAJC21, LPIN2, QPRT, EPHA4, MPC1, CSRP2, GGT6, F8, CNOT7, SEC14L6, ESYT3, INKA2, PGGHG,
DUOX1, ZNF384, ABCC6, PLXNB3, WBP1, GSR, KCNJ8, PCDHGB5, CAMK2D, CNN3, OSBPL10, POU2AF3, SLCO1B3, SNX30, CREBL2, PNMA2, CASD1, PCDHAC1, EFCC1, SNX13, FGF14, CC2D2A, GCG, DMTN, PTPRE,
PRKCZ, EDNRA, HELT, PM20D1, FAXC, PCDH20, MATN2, PRDM11, MYO1E, EPB41L3, GPR153, EPHA6, TP53, NEDD9, FBXL20, CDC42EP3, SLC4A3, MXRA8, MELTF, MOCS1, PLEKHG4B, LRATD1, CYBRD1, NAP1L2, THSD7A,
CAMK2G, TSPAN10, PCDHB11, COBL, WNK1, LAPTM4B, UBFD1, KIAA1549, RASGRP3, L3MBTL4, POF1B, LDAF1, MICALL2, TRIM24, PBX1, ACTA2, TMEM170B, UBE2D4, WRN, SARAF, PTPN14, CLIP2, ATG5, PDGFA, CEACAM7,
CFAP410, MFSD11, TNFRSF10C, CBX2, TMEM63B, ICA1, SORT1, CDIP1, RPS4Y1, LRRN4, ING4, GPX3, GALNT5, RORB, HMGN5, ZBTB42, SLC39A8, FCGRT, ALDH3B1, ANOS1, CROT, DENND11, PIP5KL1, LHX9, COL4A4,
NCKAP5L, SLC5A7, YKT6, GPR156, PBXIP1, GGTLC1, TANC1, SCNN1A, NATD1, DLX4, ISCU, PLK2, SFTPA2, TPM1, FSTL4, KLHDC2, MRPS30, XK, CSTA, NTF4, TMEM150C, SDC1, FGF13, NBPF10, ARHGEF17,
FBXO25, GPR12, TNKS, SLC16A4, PPM1M, C16orf89, PRR15L, SLC15A2, ZNF883, FBXL7, MARCHF6, NKX2-1, PON3, TMSB4Y, COL14A1, EFEMP1, FOXN3, PRRX2, CKMT1A, STAT2, EPB41L4B, CYP11A1, ARSL, TMEM64, RRAD,
SPTBN4, MAPK13, GABARAPL1, ADAMTS12, CLIC6, DNAJC5G, RHOB, ALAS1, NINJ2, ORMDL3, TRO, MTERF4, SLAIN1, NUAK2, IL6R, PTMS, ZNF429, SPRING1, RALGPS1, UCHL1, ARHGAP44, TPRG1L, LRRC20, RNLS, COL4A3,
PLPP5, LRCH2, UNC13B, FILIP1, BHLHE41, PPP2R5A, TACSTD2, FOXF2, PRSS8, COL4A5, PLXND1, PTPRM, NOTCH3, MYO6, KIAA0513, TOM1L2, ATRNL1, CHD3, CCND2, TIMP2, DDR2, SULT1A2, SEPTIN3, TMEM54, SUB1,
TBC1D3K, PTPN13, LTBR, TNFSF9, SMARCD3, SPMIP4, GAS6, IFNLR1, WNT3, TLCD1, FAHD2B, STXBP1, PPP2R5C, KDM5A, FAM169A, GRAMD2A, UTY, RHBDD2, CTDSPL, PODXL, KAT2B, PDLIM3, KCTD8, MATN3, ATP11A,
PEG10, STEAP4, PDXK, ATOH8, ZDHHC11, RAB11FIP1, CCDC24, OXR1, FAM133A, VPS37D, MSRA, POU2F3, DYRK1B, DRAM1, ANKRD29, IL36RN, AMACR, DSCAML1, DKK3, IGFL1, LONRF1, GPAT4, LRP12, FBN1, HOPX,
APBB1, GLRB, REEP2, CAMK2N2, MEGF6, ACSL1, SFTA2, IQSEC2, SLC12A3, ADRA2A, CDKN1C, ARSD, TNS3, AP2B1, CACNB3, SLC38A12, SMPD1, MARCHF9, PFN2, CMBL, TP63, FUT8, PPM1H, SGCE, PRTG,
KSR2, PCDHB16, RRM2B, TESK2, SIRPB2, ICAM5, CYTH3, ANKRD34B, USP40, GGCX, IL31RA, HDX, HENMT1, ASB8, PTCHD4, MDK, TBL1Y, FNDC5, CLTRN, SESN3, LFNG, ZMAT1, EGF, NTN1, ATP8B2,
LMO7, IRX2, JPH1, CLDN4, PRTN3, SYNGR2, EPHX3, ARAP3, SESN1, NHERF2, KLHDC8B, SLC35D2, DCTN1, DNPEP, AIFM2, NCOA1, PCDHB2, LYST, UBE3B, TMSB15B, SPATA20, ACAD8, ZSCAN23, ZNF704, NMU,
CEACAM5, SFTPA1, KCNC3, CAPN6, ZDHHC2, CDK19, ADCY6, BORCS5, CYP4F3, BCO1, ZNF853, DDAH2, LYRM9, PLXNA2, DTX4, NEURL1B, C8orf48, NFE2L3, LRIG1, DNAJB2, TMEM237, SLC25A29, CUEDC1, PSG6, ASAH1,
RND2, MXD4, KALRN, MYO3B, FERMT2, PTK2B, DAAM1, VAT1, KIF13B, FHIP2B, TMEM125, WIPI1, TMEM139, H3C7, ALDH1L2, PXDC1, LGMN, SEMA3D, CYP1B1, NES, OLFM2, AVPR1B, HOXC9, UNC13D, EPS8,
RTN4RL2, ERBB3, PBX3, ZNF385B, CCM2L, TMPRSS11E, PLPBP, CR2, RAB42, CYP4X1, PRSS16, NRG1, NSUN7, MCTP1, PRUNE2, MMP16, GPRC5A, KCNIP3, FAM120AOS, RBM11, HHIPL2, LMBR1, SCARF1, LLGL2, TMEM25,
ZNF385A, HLF, EGFR, SORBS3, EGFL7, CYFIP2, HECW2, PANX2, RASGEF1A, TENT5C, GPC4, HGSNAT, OSBPL7, RHNO1, MMP12, PDGFRL, MYOM2, SP5, STOX1, SIGLEC15, ZP3, DGLUCY, SCD5, WNT9A, DYNLL2,
SLC44A4, YPEL3, PHLDB1, FN3K, SAP30L, XKRX, EIF4G2, CD47, PTCH1, ACACB, ANKIB1, APCDD1, SASH1, PRR29, CLDN3, ABHD4, C1GALT1, ERFL, LIN7A, NPLOC4, ICAM2, DOCK5, ECHDC3, PGBD5, PFDN1,
LAMA4, FBXO27, AGPAT3, ATP6V0E2, MAGEC1, DIPK1B, CYB5A, TOX, SFTPD, ULK2, NPY1R, LMO3, PSG8, SH2D4A, SLC12A7, AGER, COL21A1, VAMP8, EVX1, PPP1R9A, AKAP5, KLHDC1, STYX, SCNN1B, RNF144A,
GOLGA7B, CRISP2, SCAMP2, LSM1, ZNF311, PSG11, USP9Y, PYCARD, GAS2L2, CCDC92, CLCN4, CDR2L, AFAP1, C3orf18, SHROOM2, WTIP, CAPN8, RHOBTB2, GNS, LRP6, SLC60A1, ARMCX2, TMEM255A, GPX4, PNKD,
MMP28, EPB41L5, ABCA4, EPB41L4A, TACC1, CYP4V2, TRIM3, ANKRD6, MDM2, FAM177A1, AQP2, RNF170, PDK2, LGR4, HHAT, LPCAT1, PPP1R13B, PALM, LCN10, RAI2, CDKL2, PHYHD1, OBSCN, SYNGR3, ALDH3A2,
SLC12A4, SOD3, VKORC1L1, AMOT, BTBD9, SLC6A11, RAB5B, PDCD6, DOC2A, PLPPR1, PLEKHG6, S1PR3, SMURF2, PGBD1, RCSD1, RETREG2, ARPC1B, ZNF622, ZC4H2, NCOA2, CYB561, ERO1B, FASN, CALD1, KCTD2,
CLIC2, CAPN9, AMOTL2, MALRD1, PRPF38B, CPLX1, EMB, HDAC7, DOCK9, CCAR2, LNX1, PER3, APLP1, BCL11B, ZBTB18, KCNN2, EPHX1, SYNM, LGR6, UBTD1, WBP2, ANKRD13A, NFATC1, TOLLIP, ABCA3,
CHMP7, CLEC20A, FN1, AGR3, LDB2, PRKAA1, PRLR, ZDHHC4, FAM117A, KRABD2, YPEL5, CTSO, HUNK, PI4K2A, CASP1, CD7, SDCBP2, CYP2S1, TP53INP1, PLEKHO1, VSTM2L, IKZF3, CD9, USP44, MGLL,
ATP9A, NAV2, STAT6, MUC3B, HID1, RERG, B3GNT6, CKB, ARHGAP20, TRIM51, MICU1, TM7SF2, EFR3B, DLG5, RAB11FIP4, RETREG1, SHH, LEPROTL1, LRRCC1, TUB, KDM5D, SYNE1, TM2D2, ZNF268, SEL1L3,
NRP2, OGFRL1, C5, DLC1

Down-regulated or lower (853):
LRPPRC, HNRNPM, MRRF, ATP6V1G1, RNASEH2A, CDC7, TCOF1, RFLNB, SRSF3, DPM2, RPS6KA4, SRSF8, JRKL, ELOVL6, FUT2, MRPS2, METTL6, EIF3L, UBE2E1, SERPINB1, MBTPS2, PDS5B, METTL5, KCNQ2, BCL2L15,
PRPF4, ENG, SLPI, CDC20, WDR74, KAZN, CPNE7, CBFB, IFFO2, VASP, RPL5, PITPNB, PTGR2, GMDS, SAE1, EIF2B2, ANP32A, FAM234A, GNA15, PSMB3, RPS3A, HDGF, HNRNPC, RABEPK, SNW1,
COLGALT1, MRTO4, TMED8, ITIH4, MTA2, DNAAF11, CDH11, CLIC1, NCBP2AS2, PDZD8, LBR, ANO1, RHOT2, ITGA5, WDR18, NPM3, USP7, NEK6, CCNI, C9orf78, PUF60, FBL, TANGO6, RPL14, SIDT1,
DPYD, PVR, ACYP1, CCDC86, SERPINB3, TESMIN, PRPF38B, RPL18, SELPLG, RPL21, PPT2, LAMB1, LOXL4, ST3GAL1, GSTCD, VPS28, MFSD12, AP4B1, SERPINB6, KCNH8, GTF3C4, IMP4, QTRT2, ADGRG6, ZNF326,
BTBD3, TRNT1, HNRNPA1, PROM2, ATP5PB, CKS1B, TMEM201, ZDHHC8, SFXN4, LHFPL3, KCTD3, CLNS1A, AP1G2, GPAA1, TRAF7, DHX33, ESPN, COX7B, CDCA5, TRAP1, SNRPF, PMS1, PHF5A, SIRPA, PDF,
IFITM1, ARHGAP11A, EBPL, NAA15, PRIM1, THOP1, CEP89, BCL2L12, TTLL12, COA7, PNO1, MYBL2, DDX56, DPH2, THBD, TFB2M, LRFN4, CD320, SORD, APEX1, IL4R, CLMP, XPO6, WDR43, IER5L,
NPM1, DNMT3B, TNFRSF25, A4GALT, RFT1, ADCK5, SEC14L2, RPL32, RABL6, REXO4, SHQ1, PIGT, EMC1, CCNB2, KYAT3, GRWD1, CDC45, TFAP2A, ZNF649, EXOSC5, RPE65, COTL1, DFFA, PFDN2, POLGARF,
TOR1A, SLC39A4, MAP3K21, GTF3C5, PRPF19, SH3BP2, RUVBL2, QSOX2, SLC33A2, DCUN1D5, SNRNP40, STK4, HAUS7, IER2, NSMF, IL7R, CENPV, WDR3, JAK3, ZNG1C, IFRD2, DNAJA2, ALDH16A1, PAICS, PSMG4,
HSPD1, TNFAIP2, SLTM, LRRC14, NIFK, FKBP5, HNRNPL, AHCY, DCTPP1, NTMT1, EIF1AX, CDKN2A, PFAS, PPP6R1, SEMA6B, TUBGCP4, CYB561D2, HSD17B10, PWP2, EED, PUS1, MRPL11, EEF2KMT, RBMX, CFI,
ECT2, HEATR3, RAB31, PRRC2B, RPL27, FBXO45, RIOK1, IFT43, MYC, NAT10, RCC2, SCARB1, RPL39L, JAG1, TRIM31, PCNX1, FAM81A, SF3A2, PIGO, TLN1, MPV17L, BCCIP, DDX10, DDX49, PPARGC1B,
C20orf141, MARCKS, KHDRBS1, ZNF829, EMC8, E2F3, PES1, SORBS1, NELFB, EEF1A2, ZNF22, APRT, LYAR, FRMD8, POLA1, DKC1, ABCE1, RRS1, POLE3, MMADHC, CYCS, AAGAB, ZFP36, ACP6, NUCKS1,
TIMP1, H2AC19, SIGMAR1, DDX19A, IMPDH2, PTGES2, FAM216A, TBX3, AKT1S1, ZNF589, CARM1, CIPC, BYSL, TPK1, FCF1, PAK1IP1, CDCA7, PTPRA, RCOR1, DCLRE1B, AIMP2, NLE1, SPCS2, BFAR, MPHOSPH6,
TOB2, MGA, RUVBL1, BZW2, YIF1A, ETS1, IFI16, SERPINB4, UGCG, EIF2S3, TFPT, VIPAS39, COA4, MIURF, MYO1E, DHX34, ARHGAP17, PITPNC1, FUBP3, ZWILCH, KCNQ3, PPTC7, PLEKHH1, ZEB2, NARS2,
PSMG1, GALP, SART1, PPA2, GMPS, RUNX2, STOML2, GSDMC, SERPINB9, HS6ST2, RASAL2, TMEM45B, SLC25A6, IRX3, DIAPH2, TRA2B, MAPRE1, BCS1L, CLPX, NOP16, EIF4A1, RPL36, CD44, NUP210, IDH3A,
AIMP1, DHX38, LRCH1, GRHPR, CDR2, UBIAD1, ZNRD2, ADPGK, SMC1A, PHC2, MCL1, DNAJC5, HSD17B11, EFR3A, HLA-DRB3, ATP2B4, CDH15, MRPL41, EXOSC2, ABTB3, GSPT1, HMGA1, WEE1, MMP17, SLX4,
FRRS1, B4GALT5, RPS7, LARP1, PGM2, BOP1, ACOD1, NOP56, GGCT, GPHN, VTA1, URM1, SRSF7, PTPN9, ENTR1, RPS17, NT5C3A, NAE1, EEF1E1, HS2ST1, STT3B, MRE11, HDAC4, TELO2, REXO2,
RPL8, ST6GALNAC4, ODF2, EEF2, SOX13, KCTD5, PA2G4, PRKCSH, CIP2A, TWNK, PLEK2, TMEM38B, TBL3, SSB, YDJC, ADCY8, OAF, ACTN1, SLCO4A1, CTPS1, TBCCD1, MED6, RPP25, DDIAS, FUT9,
SNAPC4, CHCHD4, CIAPIN1, ASB6, NME1, CNBP, SGO1, MTERF3, NIPAL1, PRMT1, NUMB, ZNF718, LAS1L, TENT4B, DOT1L, BOLA2-SMG1P6, NUP188, IL1RAP, SLC38A5, RNF149, MCUB, NIP7, TLE3, POLD1, RCL1,
DHX35, SLC39A9, WDR5, IVNS1ABP, GTPBP1, UCK2, FBXL6, RPL9, NUDT2, ESF1, NAA50, KCNK1, SNAPC1, MICAL3, RAB14, SLC25A32, PCDHGA10, PNPT1, ADSL, PRMT3, EAF1, POLD3, WDR46, NETO2, AASDHPPT,
JARID2, SDCBP, CTSC, CYRIB, UCHL5, ARL10, TMEM161A, LETM1, PTK2, COL27A1, ANGEL1, APIP, FARSB, PRICKLE2, CDK5RAP2, GAR1, QTRT1, GRK6, EBNA1BP2, EMX1, MAP2K1, APOO, BRK1, BAK1, RAB36,
TDP1, TTC13, ACTR3B, HLA-C, TUBB3, RNF169, RANGAP1, POLR1D, AK8, ASAP1, SCML1, MLST8, TIGD5, FKBP14, TAF4B, SRGAP2B, XPO5, CPNE1, PM20D2, KRABD1, ZNF480, TMEM200A, ILF3, PLEKHS1, RPL4,
GFOD1, PDCD5, SERBP1, NAA40, MAML3, PRDX4, NOB1, B4GALT1, FYTTD1, MYRF, AK2, EIF3J, ATP5F1D, TMED10, ORC6, FABP4, C11orf24, CPSF1, TIAM1, PSMD7, TIMM13, STT3A, PKMYT1, HOXA2, MCTS1,
SRPK1, GCSH, PTDSS1, SIPA1, B3GAT3, ZACN, SOCS3, NPW, GART, TOP1MT, RPL10A, PLCB3, KRT13, GPNMB, RPL18A, SEC14L1, NDUFC2, DCP1A, MAGT1, SIX1, UTP4, WRNIP1, KLF16, DPAGT1, POPDC3,
PHF6, LMNB2, DOLPP1, RDH11, ATG7, VTI1B, SLC52A2, SPOCD1, TRABD, ITPA, ABCD4, SLC10A7, MICOS10-NBL1, SRF, YRDC, ZNF507, FBXL8, PPP3R1, EHBP1L1, VARS1, ATF6B, RBM25, WDR75, RPL7A, MRPL37,
TMEM126A, ABO, GNL3, STMN3, RPS18, LDLR, NR2C2AP, TFAP4, EIF3M, TM4SF1, MED22, PSMA4, RAD23B, KCTD6, GPC6, NEU3, TUT1, SPOUT1, MEIS2, SETD6, NOMO1, EFHD2, NOL6, CADM1, EDIL3,
WWTR1, LARGE1, FANCD2, HNRNPR, EYA3, EMSY, C8orf33, MRPS10, MUC13, SRPX2, SNRPD2, TXLNG, SERPINE2, SET, ANPEP, RFC3, MLKL, TIPIN, TPD52L1, DLST, PROB1, RPS15A, RPS10, PACC1, ECPAS,
MTAP, ATAD3A, SERPINH1, NDUFA2, RFC4, PAFAH1B2, MRPS25, RASA3, GANAB, TGIF2, PAX9, COX5A, PSMA7, STC2, PLIN3, PIM3, LARS1, MMACHC, HNRNPUL2, CHST11, RMND5A, IRX5, LY6E, SLC25A5, AHNAK,
COL23A1, RPL17-C18orf32, POLR1E, CHEK1, ZNF587B, SEMA4B, LRP8, ENAH, NUP205, CLN6, LHX1, THOC6, PPAN-P2RY11, RSL1D1, IL15RA, OLA1, SURF6, TTLL10, CAPNS1, ITGA6, HIGD1A, IPO5, TSEN2, KARS1, RAB13,
ESRRA, UBE2C, HNRNPA2B1, SYNJ2BP, SDHD, KATNB1, SRP72, ZNF354C, UCHL3, PRNP, PPP1R14A, USP32, EEF1B2, HLA-DRB4, CHI3L1, NOP14, H2BC12, CHSY1, RPS6KL1, TMEM176B, HM13, MIDEAS, IL13RA1, RPS14, PCSK6,
R3HDM1, DNAJC15, SLC39A1, AATF, TSPAN1, PABPC4, TRMT6, DOCK11, TCTA, MTMR2, MED27, ZIK1, YBX1, FOXI3, C1QBP, CSE1L, PPIL1, BNC2, OPLAH, CTSL, ZFP3, CMSS1, TMEM138, CPSF7, CSNK2A2,
TNNC1, SLIRP, EFNB1, GPSM1, EPB41L2, TGM2, HNRNPD, SSR1, MRPL21, PECAM1, CDC42EP4, MLH3, GPAT3, EIF2B3, LRIF1, CLPB, DDTL, GNL3L, NUDT21, LRP5, FANCA, NAA10, ERH, EML3, GFOD2,
E2F4, RTN4RL1, URB2, NRDC, ALKBH8, EIF2S1, UACA, ARHGAP23, POLR2G, PTBP3, DDX18, ST3GAL2, THAP12, KLHL29, RPL7L1, STRIP2, PRMT5, CDIN1, NUTF2, PPP1R18, RRP9, WDR4, TBC1D13, NRP1, STK35,
B4GALNT4, ANP32B, BMPR1B, SLC37A2, POLR1B, GPATCH2L, SLX1A, ADAM10, ZNF880, PLEKHO2, MKRN2, FAU, GNL2, SIAH2, RAB10, SCLT1, FPGS, POLR1H, CYB5D1, AHCTF1, TRAPPC2, NPAT, SLC16A1, SEH1L, OGFOD1,
BRD3, HGH1, NME2, RPS3, GNAI3, METRN, KLHL15, EEF1D, POLR3K, GFUS, SRPRB, SYNJ2, CITED4, ATP5MG, MMD, ABL1, CDC37, FAH, IL18R1, NUP160, EXOSC6, SERPINB13, RCE1, S100A9, NDC1,
DDIT4, IPO4, SBNO2

Gene list: GSE239844 8 V 9 CRIZOTINIB HUMAN
Study: GSE239844
